Organism: Homo sapiens
Source: KEA3, L1000FWD kinase drug targets library
Content: genes that change under drugs that target the kinase (L1000)

Genes (457):
HLA-C, SPP1, ADGRG2, MX1, ARHGEF3, IER5, BACE2, FOSB, RNASE6, FOXO1, GM2A, MSX1, HEATR1, FBXL12, WSB1, LTA4H, PLPP3, LDB3, BEX4, STAT1, PHYH, ATP1B1, RASA1, ABHD4, IRS1,
SWAP70, LPIN1, RAB11FIP1, ATF5, SFRP4, SOX9, PER2, TGFBI, CCNB2, PDZK1, MYL2, NASP, SCG5, IGKV1-5, KLF11, MSH6, TSPYL5, MAGEA3, IDI1, TNIP1, TIMM9, POU2AF1, ATP6AP2, KLK11, PARP12,
SYBU, TBC1D4, PTGER4, TSPAN7, CYP2A6, CTSC, ZFYVE16, FGF13, KIF14, SLC39A4, AARS1, KLK7, SCRIB, CD44, MSLN, HMGN5, DPT, CD14, EIF5A, ARHGAP32, CTSB, CLCA1, FABP3, ASCC3, PSMG1,
AZU1, RHOQ, METTL3, RAB38, TMEM100, BHLHE40, ARHGAP29, COL15A1, NEFL, IGFBP2, ZNHIT2, IGFBP7, CLSTN1, LBP, KLF6, IRF9, SFN, RAPGEF2, LAMA4, EGR2, USP34, TFPI2, SRPX, KLK10, ZBTB18,
DERA, ERBIN, INTS3, KIF2C, NDUFA3, AKR7A3, CRTAP, NEDD4, FADS1, TSKU, TBX3, ENOPH1, MYOT, NNMT, KIF20A, OAS1, ESR1, WT1, HMGB1, PLXNB2, TPM2, LMNB1, KRT4, COX7A2, MPZL2,
CFD, TPM1, ATP6V0E2, ADA2, NPTX2, AHCYL1, OLFML2A, SPRY2, ZNF638, RPL36, MRPS30, TMPRSS2, KRT2, TOP2A, NCK1, RAD23B, AZIN1, CARMIL1, UTP14A, SCUBE2, EZR, CLP1, OPN3, SLN, H1-0,
CDC42EP4, SLC38A1, COL4A6, PHLDA2, AGT, GPM6B, KLF2, STAP1, MUC5B, NTS, SNX10, DMBT1, MSH2, EPHX1, PLN, ARL4C, IL1R2, IGHM, ZNF264, MAN2B1, MTUS1, GOLGA8A, CXCL13, ERBB2, TENT5A,
CXCL11, ACSL1, EFS, MRC2, EPB41L3, BCL10, LAMP2, CXCL10, TSPAN8, MATN2, NACC2, GALNT3, CPE, APPBP2, RAP2A, CDC25B, IGHD, SLC1A1, CTSK, SCPEP1, UGP2, SMC4, RDX, BHLHE41, PWP1,
GGT1, CD86, CDKN1A, FASTKD3, FNDC3B, IGF1R, PLA2G2A, LGALS3BP, LGR5, PTP4A2, AREG, TUBB4B, P4HTM, KLHL21, KRT20, STC2, JAM2, SMPX, MALT1, AMDHD2, KLHDC2, ADAM10, ACTA1, SLC12A2, TNFAIP6,
NDRG2, HP, CA11, POLR1C, RARRES1, C4BPA, CCNA2, KRT81, BST2, FOLR1, ATP10D, SERPINF1, ITPR2, MMP10, LAMP1, ISG20, SC5D, ANXA1, IL1R1, AKR1C2, LXN, NEAT1, LIMS1, SRGN, GPR183,
POLR2I, CXCR4, ZHX2, PAX5, TRPS1, EVI2B, SLC30A1, PNMA8A, CYB5B, NMU, NSG1, EIF1AY, RPL38, PLAT, ISG15, EGFR, SLC25A4, POLG2, CRABP2, TPD52L1, PTGDS, TST, DNAJC9, ZWILCH, GSTT1,
BNIP3, PAPSS2, CKLF, FJX1, GJA1, SOX11, ZW10, RGS13, LMO2, FOSL1, AMD1, IFI6, PDIA5, ZMAT3, FDXR, PROM1, ZNF318, NEIL1, RBM15, DUSP3, HSPA6, GPM6A, PFKL, ARG2, PDE8A,
GUSBP3, APLP1, MXRA7, ELANE, NMI, TEX10, LAT2, METRN, PGGHG, NRN1, PNMA1, HPGD, ACTA2, TCF12, CCND2, COL5A1, COQ10B, FZD6, GLRX, HOOK2, ST18, CASP7, DUSP14, PSMB8, ADH5,
CHAD, IRX5, TRAF3IP3, SERPINE1, SPINK1, TARDBP, FOS, ROCK2, SENP6, GNE, SERPINA1, EPHA3, PCCA, PLCB1, RABGAP1, FOXO4, WASHC4, TNNC1, POLD4, CAMK2N1, CLEC11A, CCNE2, SESN1, DUSP22, LTF,
HBEGF, PLTP, FOXJ3, HMGA1, NAB1, SERPINB2, WNT5A, SLC26A2, MAN1A1, H2AX, CD74, SUSD4, CYTH1, DHRS2, CSTA, NR4A2, CSGALNACT1, RSL1D1, ISOC1, CHN2, DONSON, LEFTY1, RHOBTB3, NOP53, CASD1,
THUMPD1, TRIM29, RAI2, NUDT4, TFF1, PTGER3, ZNF7, POF1B, TOB1, TOM1L1, CP, ANOS1, PTHLH, EYA2, SLC38A2, SLC2A10, RALGDS, COMMD3, RGS10, RFNG, SLC2A6, ARG1, PTN, FBP1, CYB5R2,
COL9A3, SPON2, IFI35, CPA3, NELL2, PGAM1, EGR1, GTPBP8, TNFRSF10B, LGALS2, ITM2A, UQCR11, VIM, PLD3, TFPI, OLFML3, SLC1A3, DNM1L, KCTD12, HMOX1, FTO, PHLDA3, TIA1, AKR1C1, USP18,
POLR1G, IRF8, IRF7, CYP2B7P, PLS1, SH3YL1, ITM2C, GULP1, PIR, PIGB, TIMM22, PAX6, DYRK3, HMGCR, ADO, VGLL4, CD59, ID2, GOLGA8B, NFE2, NPY, ERBB3, CCN1, GAA, AEBP1,
HCP5, ACKR3, RAP2B, SRD5A1, YWHAE, ELOC, ST6GALNAC2

Set: CDK1.CDK5.GSK3B CVD001 HEPG2 24H:BRD-K37312348-001-05-1:15.3
